Organism: Homo sapiens
Source: CM4AI KOLF21J CRISPRi Gene Perturbation Atlas, Harmonizome

Up-regulated genes (299):
ABCA13, ABCA9, ABCC9, AGBL1, AKAP14, ALDH3B2, ALG6, ALX1, AMT, ANKK1, ANKRD34A, ANXA10, AOC3, AP2A1, ARHGEF15, ARHGEF38, ARL14EPL, ARL2, ARL6, ATM, ATOSB, ATP1A4, ATP5PD, B3GNT9, BATF2,
C10orf67, C10orf90, C12orf42, C1orf105, C3orf80, CA7, CADPS2, CALHM3, CARD14, CATSPERZ, CBX5, CCDC9B, CCL3L3, CCR10, CCR6, CD248, CD300A, CD48, CD80, CEP295NL, CFAP157, CIB3, CLDN5, CLEC1A, CLEC3A,
CLEC4G, CLIC5, CLNK, CMC2, COL19A1, COMP, CPAP, CPB2, CPLX1, CSNK2A2IP, CTSF, CUBN, CXCR5, CXXC4, CYP27B1, CYP4A11, CYP4A22, CYS1, DAW1, DCAKD, DCUN1D1, DDX53, DIO3, DLL4, DNAI7,
DNAJC21, DPH1, DQX1, DUSP13B, DUSP15, DUSP26, DYNC1H1, ECE2, EEF1G, EFCC1, EFR3B, EGLN3, EHMT2, EIF2A, EIF2B3, EPHA3, ERVFRD-1, EXOC1L, EXOC3L1, EXOC3L4, FAM43A, FER1L6, FLNC, FMO2, FOXO3B,
FZD9, GAB3, GALP, GAR1, GATA3, GIPC3, GLI3, GOLGA6D, GOLGA8H, GPR22, GPR50, GPR61, GPRIN3, GPT2, GREP1, GRID2IP, GRIN1, GSDMC, GZMM, H2BC11, H2BC4, HBA2, HES5, HHATL, HHIPL2,
HIPK4, HS3ST2, HSPD1, IDI2, IFIT2, IFNL4, IL17C, IL18R1, IL1R2, IRGM, ITIH2, ITPKA, KASH5, KCNH8, KHNYN, KIF5C, KLF5, LAMP5, LDLRAD2, LGSN, LIMD1, LOC122526780, LOC124903233, LRRC36, LRRIQ4,
LRRTM3, MAP3K13, MAP3K19, MAPRE3, MAT2A, MEIS1, MFN2, MGAM, MISP3, MLH3, MOCS2, MPHOSPH9, MRGPRF, MRLN, MS4A4E, MS4A5, MSANTD5, MSMP, MUSK, MYCN, MYMK, MYO1A, MYOM3, NBDY, NCAPD2,
NDN, NFE2, NGB, NKPD1, NLRC3, NLRP9, NPIPB15, NPIPB8, NPPA, NPPC, NR1D1, NR5A1, NXPE1, OAZ3, OCM, OR1D2, OR2A12, OR2L8, OR52N5, OR6B1, OVCH1, OVOL2, P2RY13, PABPC4, PAX7,
PDE5A, PGA3, PGLYRP1, PGRMC2, PHOSPHO1, PHOSPHO2-KLHL23, PID1, PIK3CB, PIRT, PLEKHG5, PLGLB2, PLSCR3, POPDC2, POSTN, POTEF, PRDX2, PRG4, PROC, PRSS38, PTGS2, PTPN20, RAD21L1, RALGAPA1, RASD1, RASGRP3,
RBBP8NL, RBM33, RMDN3, RNF227, RNF39, RORB, RP1L1, RPL15, RPS23, S100Z, SDSL, SGCG, SH2D6, SHC4, SHISA8, SHISAL2A, SIGLEC15, SLC22A6, SLC22A7, SLC25A45, SLC26A9, SLC39A5, SLC46A3, SLC6A12, SLITRK3,
SMPD1, SPATA3, SPEGNB, SPINK14, SPRR2E, SPTBN5, SSC5D, STEAP4, STK31, STRIP1, STX4, SULT2A1, SVEP1, SYT15, TBC1D3B, TBX6, TDO2, TDRD9, TEKT5, TESPA1, TLR5, TM9SF1, TMEM132E, TMEM176B, TMEM238L,
TMIGD3, TMPRSS11D, TPT1, TRDN, TSPAN1, TSPAN32, TTC9B, TUBB8, UBE2V1, UCP3, UNC13B, VWC2L, WFDC9, WNK1, XKR9, YBX2, YY1AP1, ZNF362, ZNF488, ZNF490, ZNF492, ZNF510, ZNF524, ZNF8

Silenced gene: HACD1
